Organism: Homo sapiens
Source: Enrichr library LINCS L1000 Chem Pert
Set type: genes differentially expressed after treatment with a drug or compound
Resource: https://clue.io/

Up-regulated or higher (62):
DRD2, KAZN, ZNF821, IFNA2, GNRHR, EPN2, C5, ATXN10, EZH1, FSCN1, KCNJ12, AQP1, CA14, CYLD, FCAR, LAMB4, ZWILCH, BTF3P11, CAT, GRID2, CLTB, DTWD1, RPA2, APEH, GOLGA2,
ATP11B, ITGA5, ARHGAP33, LOX, TMT1A, PRKAG2, CCDC144A, PNLIPRP2, ZWINT, KDM4A, SLC26A1, AMDHD2, CCL25, RPP38, SLC27A3, ASRGL1, GDI2, BAZ2A, GHRHR, CTRB2, PTMA, COQ8A, MBNL1, CHST5, HBB,
PLS1, SSBP2, AGL, FAM234B, MIS18A, CCKBR, ADH5, OTOF, ADCY2, CHAC1, ENSA, COLGALT2

Down-regulated or lower (51):
- FN1 (fibronectin 1)
- ARHGAP35 (Rho GTPase activating protein 35)
- RAB11FIP2 (RAB11 family interacting protein 2)
- CDK10 (cyclin dependent kinase 10)
- COL10A1 (collagen type X alpha 1 chain)
- RRP1B (ribosomal RNA processing 1B)
- CBFA2T2 (CBFA2/RUNX1 partner transcriptional co-repressor 2)
- HSP90AA1 (heat shock protein 90 alpha family class A member 1)
- DEFB1 (defensin beta 1)
- CIZ1 (CDKN1A interacting zinc finger protein 1)
- CD81 (CD81 molecule)
- EHD2 (EH domain containing 2)
- IL12A (interleukin 12A)
- DCAF8 (DDB1 and CUL4 associated factor 8)
- NOTCH1 (notch receptor 1)
- AKT3 (AKT serine/threonine kinase 3)
- CEP57 (centrosomal protein 57)
- MNAT1 (MNAT1 component of CDK activating kinase)
- ANAPC5 (anaphase promoting complex subunit 5)
- ECEL1 (endothelin converting enzyme like 1)
- CLN3 (CLN3 lysosomal/endosomal transmembrane protein, battenin)
- CDC14B (cell division cycle 14B)
- FOXG1 (forkhead box G1)
- TM9SF1 (transmembrane 9 superfamily member 1)
- ATP2B3 (ATPase plasma membrane Ca2+ transporting 3)
- AGXT (alanine--glyoxylate aminotransferase)
- AVPR1A (arginine vasopressin receptor 1A)
- ATP2A3 (ATPase sarcoplasmic/endoplasmic reticulum Ca2+ transporting 3)
- DOP1A (DOP1 leucine zipper like protein A)
- FLAD1 (flavin adenine dinucleotide synthetase 1)
- AKR1C1 (aldo-keto reductase family 1 member C1)
- CLTA (clathrin light chain A)
- ASIC2 (acid sensing ion channel subunit 2)
- PPP1R14B (protein phosphatase 1 regulatory inhibitor subunit 14B)
- TMCO1 (transmembrane and coiled-coil domains 1)
- ANK1 (ankyrin 1)
- EP300 (EP300 lysine acetyltransferase)
- NR3C2 (nuclear receptor subfamily 3 group C member 2)
- CASKIN2 (CASK interacting protein 2)
- PPIL2 (peptidylprolyl isomerase like 2)
- MBNL2 (muscleblind like splicing regulator 2)
- ATP9A (ATPase phospholipid transporting 9A)
- EPS15 (epidermal growth factor receptor pathway substrate 15)
- ANKRD12 (ankyrin repeat domain 12)
- CREBBP (CREB binding lysine acetyltransferase)
- NTRK2 (neurotrophic receptor tyrosine kinase 2)
- APC2 (APC regulator of Wnt signaling pathway 2)
- CHRDL1 (chordin like 1)
- CDC14A (cell division cycle 14A)
- KCND3 (potassium voltage-gated channel subfamily D member 3)
- ITCH (itchy E3 ubiquitin protein ligase)

Gene list: CPC019 MCF7 6H-BRD-K05197617-10.0
